Gene set: loracarbef
Species: Homo sapiens
Database: Harmonizome dataset LINCS L1000 CMAP Chemical Perturbation Consensus Signatures
Set type: small molecule perturbation
Association: gene-small molecule associations by differential expression of gene following small molecule perturbation
Measurement: gene expression by L1000 assay

Increased expression (2):
STXBP1, CDK6
